Organism: Homo sapiens
Source: DSigDB
Evidence: expression signature from Connectivity Map microarrays

Up in HL60 cells (8):
- ADAM10 (ADAM metallopeptidase domain 10)
- TSC22D3 (TSC22 domain family member 3)
- SOS2 (SOS Ras/Rho guanine nucleotide exchange factor 2)
- NXT2 (nuclear transport factor 2 like export factor 2)
- KLF2 (KLF transcription factor 2)
- CLIC4 (CLIC family member 4)
- DDX3X (DEAD-box helicase 3 X-linked)
- RNF6 (ring finger protein 6)

Up in MCF7 cells (21):
IFIT1, MIR612, PHLDA1, DDIT4, SLCO4C1, ATM, HMOX1, SLC7A11, HMGCS1, SQLE, BHLHE40, CEMIP, LPIN1, MAFF, GDF15, CCNG2, KLHL24, DUSP4, INSIG1, NEAT1, CGA

Up in PC3 cells (26):
- AMIGO2 (adhesion molecule with Ig like domain 2)
- ATF3 (activating transcription factor 3)
- CCN1 (cellular communication network factor 1)
- CDKN1A (cyclin dependent kinase inhibitor 1A)
- CHAC1 (ChaC glutathione specific gamma-glutamylcyclotransferase 1)
- CTH (cystathionine gamma-lyase)
- CXCL8 (C-X-C motif chemokine ligand 8)
- DENND3 (DENN domain containing 3)
- DUSP5 (dual specificity phosphatase 5)
- ELF3 (E74 like ETS transcription factor 3)
- FGFBP1 (fibroblast growth factor binding protein 1)
- GDF15 (growth differentiation factor 15)
- HDAC9 (histone deacetylase 9)
- HERPUD1 (homocysteine inducible ER protein with ubiquitin like domain 1)
- INSIG1 (insulin induced gene 1)
- KLHL24 (kelch like family member 24)
- LDLR (low density lipoprotein receptor)
- LGR5 (leucine rich repeat containing G protein-coupled receptor 5)
- NUPR1 (nuclear protein 1, transcriptional regulator)
- PPP1R15A (protein phosphatase 1 regulatory subunit 15A)
- RGS4 (regulator of G protein signaling 4)
- SAMD4A (sterile alpha motif domain containing 4A)
- SLC4A7 (solute carrier family 4 member 7)
- SLC7A11 (solute carrier family 7 member 11)
- SQSTM1 (sequestosome 1)
- TGFB2 (transforming growth factor beta 2)

Compound: metixene
